# Up-regulated Soluble Proteins In Cerebellum Of 8 Wk R6/2 Mice PXD004973

Organism: Mus musculus
Source: Enrichr library HDSigDB Mouse 2021
Set type: gene signatures collected for Huntington's disease research
Resource: https://www.hdinhd.org/

Genes (297):
Fetub, Fzd1, Rapgef4, Ggact, Def6, Ctnnbl1, Usp47, Rpl31, Chmp3, Kctd6, Itfg1, Slc27a1, Syn2, Cntnap3, Ptpmt1, Slc7a2, Abca9, Cpq, Rangap1, Stk26, Gabrd, Uqcr11, Prkdc, C1galt1c1, Nup160,
Sqor, Efnb1, Rpl12, Lancl2, Top2b, Prpsap2, Syncrip, Cdkl1, Clip3, Wnk1, Oga, Parva, Map3k20, Txnrd1, Cdh20, Hspa12b, Ss18, Ints7, Coil, Dgke, Myom1, Copa, Rpl7a, Prkd3, Mospd2,
Hnrnpa0, Cacfd1, Usp12, Xpot, Plcb4, Camk2d, Mtarc2, Rpl38, Gclc, Cnpy3, Ttpa, Ift46, Cstf2t, L2hgdh, Aldh3a2, Serpind1, Smcr8, Dpep1, Ddi2, Maob, Dnal1, Nedd4, Med13, Acsl1, Slc33a1,
Gpx7, Coro2b, Mrpl20, Dstn, Plxna3, Sox9, Cdk17, Nucleolin, Ldha, Thumpd1, Kbtbd4, Vps35, Ttc38, Dpy30, Rps2, Pten, Osbpl8, Pacsin3, Cox6c, Cdh7, Prkcb, Denr, Psme1, mt-Co2, Phka1,
Rasal3, Lrp5, Mad2l1bp, Rnpc3, Opalin, Sae1, Pla2g4e, Hk1, Scaf8, Mob2, Vat1, Slc35a2, Trip12, Kcnj3, Eif5, Fxyd1, Cables2, Hexb, Cetn3, Pik3ca, Elp4, Glrx3, Arhgap27, Poll, Ppm1g,
Tomm34, Adcy2, Afg1l, Srp14, Dhrs4, Afg2a, Ankrd44, Kit, Exosc5, Coasy, Git2, Lamp2, Katnal1, Prrc2c, Plp1, Coq8a, Ilk, Bzw2, Snrpb, Rapgef3, Timm44, Yipf1, Metap2, Upf1, Rabggta,
Pou3f1, Wdr45b, Mrpl21, Vta1, Cert1, Iqcb1, Golph3, Stx18, Adcy4, Ddx23, Csnk2a2, Krt222, Aldh8a1, Rps10, Ptbp1, Cul5, Dcph1, Ublcp1, Rmdn1, Atxn10, Nelfcd, Synpr, Cdc73, Rbm8a2, Rpl7,
Rpl23, Pak2, Ndufs5, Mrps10, Sox18, Otof, Tfpt, Cfap20, Ddx24, Mst1r, Sec23b, Pml, Taldo1, Pradc1, Arcn1, Pacrg, Itga9, Xpnpep1, Cd14, Wnk4, Odad2, Mrps33, Ubl3, Ncapg, Cops5,
Ylpm1, Decr1, Bche, Septin5, Cmtr1, Sik2, Timm50, Sucla2, Cdk7, Lrig1, Klhdc7a, Sirt4, Mpc2, Pabpc1l, Ppid, Snrpn, Emc3, Rmp64, Cmtm5, Cct4, Surf1, Ech1, Atp6ap2, Cdkn2aip, Agpat3,
Cnot7, Dnajc7, Rbm26, Katnal2, Sgcd, Col6a3, Uqcc1, Ruvbl1, Scn1a, Them4, Ldah, Eif1ad, Foxn3, Ssb, Sacs, Rftn2, Rpl24, Fgf1, Ndufaf4, Dmac2l, Eif2s1, Nmnat3, Snta1, Dhx38, Uap1l1,
Crat, Abcb7, Ankmy2, Cdadc1, Cyfip1, Ola1, Tekt3, Dbt, Slc17a5, Prdx1, Arl4c, Moxd1, Tbc1d15, Pomgnt1, Pfdn6, Sncaip, Cmpk1, Elob, Dlgap1, Slc25a4, Scyl2, Lrfn2, Barhl2, Rpl13a, Slc4a7,
Slc18a2, Maml2, Ankrd29, Hapln2, Gria4, Dkc1, Cptp, Slc1a2, St13, Eif2a, Cp, Gria1, Cdk15, Bcas3, Zc3h15, Exosc6, Snrpd3, Tango6, Ubac2, Gcsh, Anpep, Sv2a
